CPC002 HA1E 24H-ciglitazone-10.0
Homo sapiens, Enrichr library LINCS L1000 Chem Pert

Set type: genes differentially expressed after treatment with a drug or compound
Resource: https://clue.io/

Up-regulated or higher (110):
- ABCC6 (ATP binding cassette subfamily C member 6)
- ADGRG1 (adhesion G protein-coupled receptor G1)
- ALG12 (ALG12 alpha-1,6-mannosyltransferase)
- AOX1 (aldehyde oxidase 1)
- ARHGEF10 (Rho guanine nucleotide exchange factor 10)
- ARHGEF4 (Rho guanine nucleotide exchange factor 4)
- ARID4B (AT-rich interaction domain 4B)
- ASPN (asporin)
- ATP1B1 (ATPase Na+/K+ transporting subunit beta 1)
- ATP2C1 (ATPase secretory pathway Ca2+ transporting 1)
- BAD (BCL2 associated agonist of cell death)
- CALY (calcyon neuron specific vesicular protein)
- CCDC30 (coiled-coil domain containing 30)
- CCL2 (C-C motif chemokine ligand 2)
- CD24 (CD24 molecule)
- CDH3 (cadherin 3)
- CEP76 (centrosomal protein 76)
- CHAC1 (ChaC glutathione specific gamma-glutamylcyclotransferase 1)
- CPD (carboxypeptidase D)
- CPSF4 (cleavage and polyadenylation specific factor 4)
- CTNNAL1 (catenin alpha like 1)
- CXCR4 (C-X-C motif chemokine receptor 4)
- CYP2E1 (cytochrome P450 family 2 subfamily E member 1)
- DEFB1 (defensin beta 1)
- DICER1 (dicer 1, ribonuclease III)
- DNAJB4 (DnaJ heat shock protein family (Hsp40) member B4)
- DTNA (dystrobrevin alpha)
- DYNC1LI2 (dynein cytoplasmic 1 light intermediate chain 2)
- EBLN2 (endogenous Bornavirus like nucleoprotein 2)
- FOXM1 (forkhead box M1)
- FSD1 (fibronectin type III and SPRY domain containing 1)
- GUF1 (GTP binding elongation factor GUF1)
- HAVCR1 (hepatitis A virus cellular receptor 1)
- HTR5A (5-hydroxytryptamine receptor 5A)
- HUNK (hormonally up-regulated Neu-associated kinase)
- IFNAR1 (interferon alpha and beta receptor subunit 1)
- IGF1R (insulin like growth factor 1 receptor)
- IGHM (immunoglobulin heavy constant mu)
- IGHMBP2 (immunoglobulin mu DNA binding protein 2)
- IMPG1 (interphotoreceptor matrix proteoglycan 1)
- INO80B (INO80 complex subunit B)
- IQGAP1 (IQ motif containing GTPase activating protein 1)
- ITGB1BP1 (integrin subunit beta 1 binding protein 1)
- ITGB5 (integrin subunit beta 5)
- ITPR1 (inositol 1,4,5-trisphosphate receptor type 1)
- KAZN (kazrin, periplakin interacting protein)
- KCNQ2 (potassium voltage-gated channel subfamily Q member 2)
- KDM4A (lysine demethylase 4A)
- KRIT1 (KRIT1 ankyrin repeat containing)
- KRT31 (keratin 31)
- LGR4 (leucine rich repeat containing G protein-coupled receptor 4)
- MAP2K7 (mitogen-activated protein kinase kinase 7)
- MCTP1 (multiple C2 and transmembrane domain containing 1)
- MEAK7 (MTOR associated protein MEAK7)
- MLEC (malectin)
- MOG (myelin oligodendrocyte glycoprotein)
- MSX1 (msh homeobox 1)
- MYO1F (myosin IF)
- NBR1 (NBR1 autophagy cargo receptor)
- NPEPL1 (aminopeptidase like 1)
- NPR1 (natriuretic peptide receptor 1)
- NQO2 (N-ribosyldihydronicotinamide:quinone dehydrogenase 2)
- NR4A2 (nuclear receptor subfamily 4 group A member 2)
- NR4A3 (nuclear receptor subfamily 4 group A member 3)
- NRIP3 (nuclear receptor interacting protein 3)
- PARM1 (prostate androgen-regulated mucin-like protein 1)
- PCBD1 (pterin-4 alpha-carbinolamine dehydratase 1)
- PCLAF (PCNA clamp associated factor)
- PCNA (proliferating cell nuclear antigen)
- PDK3 (pyruvate dehydrogenase kinase 3)
- PGAM1 (phosphoglycerate mutase 1)
- PHKA1 (phosphorylase kinase regulatory subunit alpha 1)
- PLCE1 (phospholipase C epsilon 1)
- PPP1R14B (protein phosphatase 1 regulatory inhibitor subunit 14B)
- PPP1R7 (protein phosphatase 1 regulatory subunit 7)
- PPP3R1 (protein phosphatase 3 regulatory subunit B, alpha)
- PRKCI (protein kinase C iota)
- PRKX (protein kinase cAMP-dependent X-linked catalytic subunit)
- PROM1 (prominin 1)
- PRPF18 (pre-mRNA processing factor 18)
- PRR16 (proline rich 16)
- PRX (periaxin)
- PTMA (prothymosin alpha)
- RBKS (ribokinase)
- REEP4 (receptor accessory protein 4)
- RNMT (RNA guanine-7 methyltransferase)
- RPA1 (replication protein A1)
- RPL18 (ribosomal protein L18)
- RREB1 (ras responsive element binding protein 1)
- SERPINB13 (serpin family B member 13)
- SIGLEC8 (sialic acid binding Ig like lectin 8)
- SNRPD3 (small nuclear ribonucleoprotein D3 polypeptide)
- SOX11 (SRY-box transcription factor 11)
- SPICE1 (spindle and centriole associated protein 1)
- SPINK2 (serine peptidase inhibitor Kazal type 2)
- TAPBPL (TAP binding protein like)
- TBC1D1 (TBC1 domain family member 1)
- TCP10L (t-complex 10 like)
- TG (thyroglobulin)
- TGFB2 (transforming growth factor beta 2)
- TJAP1 (tight junction associated protein 1)
- TOX4 (TOX high mobility group box family member 4)
- WASHC4 (WASH complex subunit 4)
- WSB1 (WD repeat and SOCS box containing 1)
- YME1L1 (YME1 like 1 ATPase)
- YRDC (yrdC N6-threonylcarbamoyltransferase domain containing)
- ZNF512B (zinc finger protein 512B)
- ZWILCH (zwilch kinetochore protein)
- ZXDB (zinc finger X-linked duplicated B)
- ZXDC (ZXD family zinc finger C)

Down-regulated or lower (49):
- PVRIG (PVR related immunoglobulin domain containing)
- PTGS1 (prostaglandin-endoperoxide synthase 1)
- CCL11 (C-C motif chemokine ligand 11)
- ERG (ETS transcription factor ERG)
- C6orf62 (chromosome 6 open reading frame 62)
- ADCY2 (adenylate cyclase 2)
- CYP51A1 (cytochrome P450 family 51 subfamily A member 1)
- ARTN (artemin)
- SLC35F6 (solute carrier family 35 member F6)
- EPB41L1 (erythrocyte membrane protein band 4.1 like 1)
- ASAP3 (ArfGAP with SH3 domain, ankyrin repeat and PH domain 3)
- PRB1 (proline rich protein BstNI subfamily 1)
- CENPS (centromere protein S)
- C14orf93 (chromosome 14 open reading frame 93)
- B4GALT7 (beta-1,4-galactosyltransferase 7)
- ARMCX6 (armadillo repeat containing X-linked 6)
- DSCR4 (Down syndrome critical region 4)
- CCL18 (C-C motif chemokine ligand 18)
- EYA2 (EYA transcriptional coactivator and phosphatase 2)
- MAST2 (microtubule associated serine/threonine kinase 2)
- CORIN (corin, serine peptidase)
- EMC8 (ER membrane protein complex subunit 8)
- ILK (integrin linked kinase)
- BIRC3 (baculoviral IAP repeat containing 3)
- ABCA5 (ATP binding cassette subfamily A member 5)
- ELAVL4 (ELAV like RNA binding protein 4)
- ADSS2 (adenylosuccinate synthase 2)
- GOLPH3L (golgi phosphoprotein 3 like)
- RPL39L (ribosomal protein L39 like)
- AURKA (aurora kinase A)
- AHSA1 (activator of HSP90 ATPase activity 1)
- GPATCH8 (G-patch domain containing 8)
- BHMT2 (betaine--homocysteine S-methyltransferase 2)
- AMBN (ameloblastin)
- SLC14A2 (solute carrier family 14 member 2)
- CPNE3 (copine 3)
- ACKR4 (atypical chemokine receptor 4)
- FAM120A (family with sequence similarity 120 member A)
- DHRS2 (dehydrogenase/reductase 2)
- FXR1 (FMR1 autosomal homolog 1)
- CDC6 (cell division cycle 6)
- ASGR2 (asialoglycoprotein receptor 2)
- PLXND1 (plexin D1)
- EVA1B (eva-1 homolog B)
- CD1B (CD1b molecule)
- ABCD1 (ATP binding cassette subfamily D member 1)
- COX5A (cytochrome c oxidase subunit 5A)
- ASF1A (anti-silencing function 1A histone chaperone)
- DPM2 (dolichyl-phosphate mannosyltransferase subunit 2, regulatory)
